Gene list: Salicylic acid_MIA PaCa-2
Species: Homo sapiens
Database: Harmonizome dataset Tahoe Therapeutics Tahoe 100M Perturbation Atlas
Description: Salicylic acid perturbation in MIA PaCa-2 cell line (Tahoe Therapeutics)
Set type: drug perturbation
Association: gene-drug perturbation associations by differential expression of gene following drug perturbation
Measurement: gene expression by RNA-seq

Increased expression (100):
DST, GBE1, IMMP2L, TP63, PSD3, ZDHHC14, NFAT5, CADM2, PRELID2, RNF213, TNS3, FMNL2, SERPINE1, RAD51B, HLA-B, RASSF8, PARP14, CAPRIN2, GNGT1, PDE10A, DPYD, HDAC9, ESYT2, EFNA5, EIF2AK2,
SMYD3, KCNMA1, CSMD3, SP100, HIVEP3, AGAP1, PIAS2, NPAS2, SEMA3A, DNER, DDX60L, PLEKHA4, LPP, SDK1, EPHA4, ANKRD36, RUNX1, TRIO, GYS1, ERC1, OAS3, TSC22D1, SOD2, MYOF, MGAT5,
SEMA3C, TXNIP, SDC4, EXOC4, TRIM56, BIRC3, PRKCE, IQCJ-SCHIP1, ZNF638, SPTAN1, CEP250, B2M, DOCK1, P4HA1, TTC3, HLA-A, MEF2A, VEGFA, TPRG1, PLEC, PARP9, SERPINA3, PFKFB4, SQSTM1, DPYSL2,
ECE1, IL1RAPL1, TMSB4X, STAT1, DLG1, YEATS2, DNAH14, NEDD4L, WNK1, AEBP2, RALGAPA2, HILPDA, TGM2, PDE8A, JAK1, DIP2C, SLK, ATM, INTS6, ABTB2, DDX60, PTK2, HIVEP2, BCAR3, EIF4A2

Decreased expression (100):
- GAPDH (glyceraldehyde-3-phosphate dehydrogenase)
- VIM (vimentin)
- TXNRD1 (thioredoxin reductase 1)
- PTMA (prothymosin alpha)
- TM4SF1 (transmembrane 4 L six family member 1)
- SLC38A2 (solute carrier family 38 member 2)
- SLC4A7 (solute carrier family 4 member 7)
- PABPC1 (poly(A) binding protein cytoplasmic 1)
- GPRC5A (G protein-coupled receptor class C group 5 member A)
- ACTG1 (actin gamma 1)
- RAI1 (retinoic acid induced 1)
- HSPA5 (heat shock protein family A (Hsp70) member 5)
- HSP90B1 (heat shock protein 90 beta family member 1)
- CENPF (centromere protein F)
- TMSB10 (thymosin beta 10)
- SCD (stearoyl-CoA desaturase)
- SMURF2 (SMAD specific E3 ubiquitin protein ligase 2)
- EGR1 (early growth response 1)
- MT2A (metallothionein 2A)
- EEF2 (eukaryotic translation elongation factor 2)
- TMEM41B (transmembrane protein 41B)
- SRGN (serglycin)
- SRGAP1 (SLIT-ROBO Rho GTPase activating protein 1)
- ITGB1 (integrin subunit beta 1)
- LOC112694756 (uncharaterized LOC112694756)
- EIF1 (eukaryotic translation initiation factor 1)
- PHLDA1 (pleckstrin homology like domain family A member 1)
- RTN4 (reticulon 4)
- POTEF (POTE ankyrin domain family member F)
- TOP2A (DNA topoisomerase II alpha)
- UAP1 (UDP-N-acetylglucosamine pyrophosphorylase 1)
- ZFP36L1 (ZFP36 like 1 zinc finger CCCH-type)
- MAP1LC3B (microtubule associated protein 1 light chain 3 beta)
- GARS1 (glycyl-tRNA synthetase 1)
- FBXO11 (F-box protein 11)
- MKI67 (marker of proliferation Ki-67)
- JMJD1C (jumonji domain containing 1C)
- KPNA4 (karyopherin subunit alpha 4)
- ARHGAP29 (Rho GTPase activating protein 29)
- HMGA1 (high mobility group AT-hook 1)
- TFPI (tissue factor pathway inhibitor)
- NPM1 (nucleophosmin 1)
- RPS6 (ribosomal protein S6)
- TOP1 (DNA topoisomerase I)
- SMC4 (structural maintenance of chromosomes 4)
- IGF2BP2 (insulin like growth factor 2 mRNA binding protein 2)
- SPRED2 (sprouty related EVH1 domain containing 2)
- ASAP1 (ArfGAP with SH3 domain, ankyrin repeat and PH domain 1)
- RACK1 (receptor for activated C kinase 1)
- RPL12 (ribosomal protein L12)
- TNFRSF6B (TNF receptor superfamily member 6b)
- RPLP0 (ribosomal protein lateral stalk subunit P0)
- GCLM (glutamate-cysteine ligase modifier subunit)
- UPP1 (uridine phosphorylase 1)
- ARL6IP1 (ARL6 interacting reticulophagy regulator 1)
- YBX1 (Y-box binding protein 1)
- RPS8 (ribosomal protein S8)
- ADAM17 (ADAM metallopeptidase domain 17)
- ANKRD17 (ankyrin repeat domain 17)
- AP2B1 (adaptor related protein complex 2 subunit beta 1)
- CAPN2 (calpain 2)
- PPP2R2A (protein phosphatase 2 regulatory subunit Balpha)
- PHLDB2 (pleckstrin homology like domain family B member 2)
- HSP90AB1 (heat shock protein 90 alpha family class B member 1)
- ASPM (assembly factor for spindle microtubules)
- RBM25 (RNA binding motif protein 25)
- CAPZA1 (capping actin protein of muscle Z-line subunit alpha 1)
- PRRC2C (proline rich coiled-coil 2C)
- SERPINB1 (serpin family B member 1)
- ZEB1 (zinc finger E-box binding homeobox 1)
- HSP90AA1 (heat shock protein 90 alpha family class A member 1)
- NAMPT (nicotinamide phosphoribosyltransferase)
- CANX (calnexin)
- CKAP2 (cytoskeleton associated protein 2)
- GPAT3 (glycerol-3-phosphate acyltransferase 3)
- ETNK1 (ethanolamine kinase 1)
- PTP4A2 (protein tyrosine phosphatase 4A2)
- CSNK1A1 (casein kinase 1 alpha 1)
- WASF2 (WASP family member 2)
- ECT2 (epithelial cell transforming 2)
- YWHAZ (tyrosine 3-monooxygenase/tryptophan 5-monooxygenase activation protein zeta)
- SLC20A1 (solute carrier family 20 member 1)
- TRIP12 (thyroid hormone receptor interactor 12)
- KHDRBS1 (KH RNA binding domain containing, signal transduction associated 1)
- SPRY4 (sprouty RTK signaling antagonist 4)
- EREG (epiregulin)
- LDHA (lactate dehydrogenase A)
- KIF14 (kinesin family member 14)
- RPS24 (ribosomal protein S24)
- KPNB1 (karyopherin subunit beta 1)
- SGO2 (shugoshin 2)
- VDAC1 (voltage dependent anion channel 1)
- S100A10 (S100 calcium binding protein A10)
- BSG (basigin (Ok blood group))
- NCEH1 (neutral cholesterol ester hydrolase 1)
- MIS18BP1 (MIS18 binding protein 1)
- SFPQ (splicing factor proline and glutamine rich)
- RPL8 (ribosomal protein L8)
- CEP170 (centrosomal protein 170)
- MYC (MYC proto-oncogene, bHLH transcription factor)
